Gene set: CRCGN015_HEPG2_48H:K19
Species: Homo sapiens
Database: Harmonizome dataset Carcinogenome Chemical Perturbation Carcinogenicity Signatures
Description: kynurenic-acid 103.62 um perturbation at 48 h in HEPG2 (Carcinogenome)
Set type: small molecule perturbation
Association: gene-small molecule perturbation associations by differential expression of gene following small molecule perturbation
Measurement: gene expression by L1000 assay

Increased expression (5):
- HERC6 (HECT and RLD domain containing E3 ubiquitin protein ligase family member 6)
- MX2 (MX dynamin like GTPase 2)
- OAS3 (2'-5'-oligoadenylate synthetase 3)
- RSF1 (remodeling and spacing factor 1)
- IFIT1 (interferon induced protein with tetratricopeptide repeats 1)

Decreased expression (3):
- SLC35F2 (solute carrier family 35 member F2)
- CCNH (cyclin H)
- WASHC4 (WASH complex subunit 4)
